Organism: Homo sapiens
Source: Harmonizome dataset Tahoe Therapeutics Tahoe 100M Perturbation Atlas
Set type: drug perturbation
Association: gene-drug perturbation associations by differential expression of gene following drug perturbation
Measurement: gene expression by RNA-seq

Increased expression (100):
- PDE10A (phosphodiesterase 10A)
- SNAP25 (synaptosome associated protein 25)
- PEG10 (paternally expressed 10)
- SMOC1 (SPARC related modular calcium binding 1)
- SLC7A2 (solute carrier family 7 member 2)
- TENT5A (terminal nucleotidyltransferase 5A)
- NR3C1 (nuclear receptor subfamily 3 group C member 1)
- PDE4B (phosphodiesterase 4B)
- FAT1 (FAT atypical cadherin 1)
- PDE4D (phosphodiesterase 4D)
- CENPF (centromere protein F)
- SASH1 (SAM and SH3 domain containing 1)
- RIT2 (Ras like without CAAX 2)
- SGIP1 (SH3GL interacting endocytic adaptor 1)
- PCSK1 (proprotein convertase subtilisin/kexin type 1)
- CHST11 (carbohydrate sulfotransferase 11)
- PLCB1 (phospholipase C beta 1)
- PRKDC (protein kinase, DNA-activated, catalytic subunit)
- ARHGAP26 (Rho GTPase activating protein 26)
- PCM1 (pericentriolar material 1)
- MYH9 (myosin heavy chain 9)
- TOX (thymocyte selection associated high mobility group box)
- SYT1 (synaptotagmin 1)
- PPARGC1A (PPARG coactivator 1 alpha)
- FNDC3A (fibronectin type III domain containing 3A)
- NALF1 (NALCN channel auxiliary factor 1)
- CDH12 (cadherin 12)
- VGF (VGF nerve growth factor inducible)
- FGF14 (fibroblast growth factor 14)
- PCBP3 (poly(rC) binding protein 3)
- RAD51B (RAD51 paralog B)
- HUWE1 (HECT, UBA and WWE domain containing E3 ubiquitin protein ligase 1)
- PRKD1 (protein kinase D1)
- UBR5 (ubiquitin protein ligase E3 component n-recognin 5)
- GRAMD4 (GRAM domain containing 4)
- DIP2C (DIP2 acetate--CoA ligase C (putative))
- NCKAP5 (NCK associated protein 5)
- MYCBP2 (MYC binding protein 2)
- PEX5L (peroxisomal biogenesis factor 5 like)
- LIFR (LIF receptor subunit alpha)
- UBE2QL1 (ubiquitin conjugating enzyme E2 QL1)
- ARB2A (ARB2 cotranscriptional regulator A)
- AOPEP (aminopeptidase O (putative))
- PCCA (propionyl-CoA carboxylase subunit alpha)
- PBX3 (PBX homeobox 3)
- ADARB2 (adenosine deaminase RNA specific B2 (inactive))
- AGBL4 (AGBL carboxypeptidase 4)
- SIK2 (salt inducible kinase 2)
- DST (dystonin)
- TOP2A (DNA topoisomerase II alpha)
- AUTS2 (activator of transcription and developmental regulator AUTS2)
- IGF1R (insulin like growth factor 1 receptor)
- GPCPD1 (glycerophosphocholine phosphodiesterase 1)
- ROBO1 (roundabout guidance receptor 1)
- CNKSR3 (CNKSR family member 3)
- ADGRL3 (adhesion G protein-coupled receptor L3)
- NRXN1 (neurexin 1)
- CHST8 (carbohydrate sulfotransferase 8)
- MTMR7 (myotubularin related protein 7)
- VPS13B (vacuolar protein sorting 13 homolog B)
- AP1S3 (adaptor related protein complex 1 subunit sigma 3)
- ZC3H12B (zinc finger CCCH-type containing 12B)
- SLF1 (SMC5/6 complex localization factor 1)
- TCF7L2 (transcription factor 7 like 2)
- RUNX1T1 (RUNX1 partner transcriptional co-repressor 1)
- SPIDR (scaffold protein involved in DNA repair)
- TRIM9 (tripartite motif containing 9)
- RIMS2 (regulating synaptic membrane exocytosis 2)
- SPTBN1 (spectrin beta, non-erythrocytic 1)
- KCND2 (potassium voltage-gated channel subfamily D member 2)
- GPRIN3 (GPRIN family member 3)
- TPR (translocated promoter region, nuclear basket protein)
- NLGN1 (neuroligin 1)
- DPYSL3 (dihydropyrimidinase like 3)
- KIAA0825 (KIAA0825)
- DTNA (dystrobrevin alpha)
- AFF1 (ALF transcription elongation factor 1)
- CADM1 (cell adhesion molecule 1)
- MKI67 (marker of proliferation Ki-67)
- PSD3 (pleckstrin and Sec7 domain containing 3)
- PDK4 (pyruvate dehydrogenase kinase 4)
- MBNL2 (muscleblind like splicing regulator 2)
- ZNF407 (zinc finger protein 407)
- ADAR (adenosine deaminase RNA specific)
- FARS2 (phenylalanyl-tRNA synthetase 2, mitochondrial)
- TBC1D5 (TBC1 domain family member 5)
- CAMTA1 (calmodulin binding transcription activator 1)
- BCAS3 (BCAS3 microtubule associated cell migration factor)
- MPRIP (myosin phosphatase Rho interacting protein)
- LIMCH1 (LIM and calponin homology domains 1)
- FANCL (FA complementation group L)
- RNF144A (ring finger protein 144A)
- REV3L (REV3 like, DNA directed polymerase zeta catalytic subunit)
- PCLO (piccolo presynaptic cytomatrix protein)
- PSME4 (proteasome activator subunit 4)
- CDC42BPA (CDC42 binding protein kinase alpha)
- WWOX (WW domain containing oxidoreductase)
- DACH1 (dachshund family transcription factor 1)
- G2E3 (G2/M-phase specific E3 ubiquitin protein ligase)
- COA1 (cytochrome c oxidase assembly factor 1)

Decreased expression (100):
PTMA, CALCA, HSP90B1, IGFBP2, RPS21, RPL37A, NDRG1, RPS6, RPS3, CHGA, RPL37, RPS8, RPL31, RPS25, HSP90AA1, FTL, ACTG1, RPL26, HSPA5, RPLP1, RPL8, ISG15, S100A9, RPL38, RPS27,
RPS27A, ATP5F1E, RPS29, SCG2, TPT1, RPS19, RPS17, RPL23, RPL34, IFI6, RPS16, RPL11, PPIB, RPS23, RPL36AL, RPL36, EGR1, RPL35A, MCL1, EIF1, PTCHD4, IGFBP5, TMSB4X, TMSB10, PKM,
STC1, GNAS, RPS5, COX4I1, CHCHD2, RPL30, RPL35, PSMA7, TSHZ2, RPS13, RPL7, SEC11C, TFF3, SSR2, UQCRB, UBB, RPS12, RPL7A, ZSWIM6, RACK1, RPS15, CALR, COX6C, RPL36A, RPS24,
EIF5B, KCNB2, EIF4A1, P4HB, SF3B2, RPL19, GPC5, SOX4, RPL5, RPS11, KPNB1, RPLP2, HSPA9, RPL32, JUN, CPE, RORA, FOXC1, HSPH1, RAN, RPS14, KIF26B, RPL12, RPL15, COX6A1

Set: Esmolol (hydrochloride)_SHP-77
Esmolol (hydrochloride) perturbation in SHP-77 cell line (Tahoe Therapeutics)
